Organism: Homo sapiens
Source: Enrichr library LINCS L1000 Chem Pert Consensus Sigs
Set type: genes differentially expressed after treatment with a drug or compound
Resource: https://maayanlab.cloud/sigcom-lincs/#/Download

Up-regulated or higher (247):
ABCD3, ABLIM1, ACSL1, ACTA1, ACTB, ADAMTS5, ADARB1, AGT, ALDH1A1, ALDH3A2, AMD1, AMOTL2, APOBEC3B, ARHGAP29, ARHGEF3, ASNS, ATP6V0E2, AZGP1, BLNK, CA12, CALML5, CALR, CAMK2N1, CAPG, CCL8,
CCNG2, CD151, CDC25B, CDC42EP4, CDK14, CDK2AP1, CENPB, CHI3L1, CHI3L2, CKAP4, CKB, CKM, CLCN3, CLDN4, CLIC3, CLU, COG5, COL4A5, CRCT1, CRNKL1, CRYAB, CST3, CST7, CX3CL1, CXCL11,
CYP3A5, CYTL1, DENND5A, DES, DIO2, DKK1, DLK1, DMD, DNAJA3, DPP4, DSG1, DSP, DUSP5, EEF1A2, EFNB2, EFR3A, ELF5, EMID1, EN1, ENC1, ENPP1, EPN2, EPS8L2, EREG, FABP7,
FAM3C, FGFR3, FLNC, FOXC1, G6PD, GABRP, GAL, GALNT3, GALNT7, GAS1, GAS2L1, GBP2, GFAP, GJA1, GLRX, GOLGA4, GPR171, GPR18, GPX3, GRIA2, GSTM3, HDDC2, HMGCS2, HOPX, HSPB6,
HSPB8, ID4, IGF2BP3, IGFBP1, IMPA2, INHBB, JAG1, KANK1, KAZN, KCTD5, KLHL21, KLHL41, KLK5, KRT1, KRT14, KRT15, KRT16, KRT17, KRT23, KRT5, KRT7, L1CAM, LDOC1, LGALS3, LIF,
LITAF, LMO4, LRIG1, LRRC17, LRRN3, LTF, MAMLD1, MANSC1, MAP7, MAPK6, MB, MBP, MEST, MFGE8, MICALL1, MMP7, MRPS2, MSMO1, MTA1, MTCL1, MTERF3, MXRA7, MYBPC1, MYH3, MYL1,
NAMPT, NES, NFAT5, NFATC3, NNMT, NOVA1, NPIPB3, NR2F6, NRCAM, NT5DC2, PAX6, PCNA, PDE8B, PDIA4, PDLIM3, PDZK1IP1, PEG3, PERP, PEX3, PHLDA1, PHLDA2, PI3, PIK3R1, PITX1, PLA2G2A,
PLPP3, PLTP, PMP22, POLR2L, PPFIBP2, PPIC, PPL, PRF1, PROM1, PSMD10, PTX3, PYGB, RBP4, RBPMS, REEP1, RHOF, RPS4Y1, RRAS2, RRBP1, SCARA3, SCGB2A2, SCRG1, SELENOP, SERPINA3, SERPING1,
SFN, SFRP1, SLC5A6, SLC6A8, SLCO4A1, SLN, SLPI, SMARCD3, SNX5, SOD2, SORBS2, SOX9, SPARCL1, STAP1, SYNM, TACSTD2, TAX1BP3, TBL1X, TCL1A, TES, TFF2, TGFBR3, TGIF1, TIMM9, TIMP4,
TM4SF1, TMEM158, TNFRSF12A, TNFSF10, TNNI2, TNNT1, TPD52L1, TRIB2, TRIB3, TRIM16, TRPS1, TSEN2, TSPAN6, TTN, VPS72, VTCN1, WASL, WEE1, ZEB1, ZKSCAN1, ZNF185, ZNF91

Down-regulated or lower (247):
NVL, INSR, CXCL8, FOSB, FADS1, CHORDC1, NANS, LRRFIP1, PPP1R16B, HNRNPK, ISG15, RBM3, LMO2, ITM2C, HOXD1, CCL20, TSPYL5, TOX, LAMP5, NR4A2, HSPH1, JRKL, PDE8A, ATP6V0B, CLEC2B,
SERINC5, MCOLN1, TFF3, SMARCC1, EMP2, NOLC1, NBL1, TXN, UCHL1, GLG1, LPXN, CYP4B1, DPY19L1, ZEB2, CD93, PNN, AZIN1, TFPI2, ALDH3B1, UBR5, ACOT7, NKX2-1, ARGLU1, COL10A1, FABP5,
ENGASE, ADGRF5, RGS10, STOM, CCP110, BAG3, STXBP6, SLCO3A1, ADD3, SULF1, JMJD6, IFI6, GNAQ, EXOSC4, FDX1, IGF1R, OSTF1, SET, TOX3, PAK1, ID1, THBS2, CRK, CRISPLD2, RADX,
FYB1, UCP2, CES1, CEACAM5, IL27RA, TFRC, PRRC2C, RSRP1, SLC39A8, MYO1B, ROBO1, ZNF207, UBE2E3, COL11A1, MMP11, PAPSS2, CYBA, DDX39A, CHST1, TEX10, ALCAM, PAN2, KLF7, HSPD1, AEBP1,
FZD6, GREM1, NDNF, CX3CR1, MN1, CAMP, IFI16, IVNS1ABP, CCNL1, SLC6A3, PTGS2, EPS8, BST1, NPTX2, KCTD12, MAGEA12, TP53I3, HEY1, CDH2, ZW10, COPZ2, KCNS3, ETS2, AOPEP, ME2,
FAM120A, SLC6A15, CEACAM6, MUC4, CD4, TFDP1, ZDHHC6, S100A9, ENY2, COMP, PSIP1, SFPQ, IFI27, SPARC, RAPGEF5, MPDZ, SEC61B, CCNE2, SPINK1, AKT3, STK10, PRODH, SLC12A2, NR4A1, FRZB,
TPBG, BEX1, FOXJ3, TSPAN7, POLR2K, PCDH17, FAM111A, NUAK1, SFTPA2, SLC1A1, LAMP3, DAAM2, INHBA, MRE11, IFI44, CORO1A, RCBTB2, STAT1, LPCAT1, SCNN1A, LSM5, ZNF281, CALB1, C5AR1, TRIM14,
MAGEA3, SNX19, ITGA4, SFTPC, TIMP3, CLEC11A, C7, PITPNM1, CPT1A, TNFAIP3, MX2, SELENOW, GPR137B, ST3GAL6, ASRGL1, HNRNPAB, SYT1, MAFG, CNIH4, UQCRB, EVI2A, IL6ST, TFDP2, PCDH9, IGF1,
TPPP3, SGK1, SPRR3, BTG3, HCLS1, PIGP, MMP10, FEZ1, SRGN, THBS1, SFTPB, PPOX, FAR2, CACNA2D2, IDH2, HIPK1, MBNL1, RBM25, NAP1L1, PPP6R3, S100A8, SNRPE, ARHGAP32, PABPC3, SEMA3C,
ZC3H13, SCGB1A1, MAGEA6, FBP1, TOMM20, MX1, WDR26, PXMP2, PPP2R5E, ETS1, UQCRH, PHKG2, PLAT, FOXA1, HSPA8, AKAP12, TMEM204, ACTA2, GAB2, MAL, RBM39, CD200

Gene set: GW-3965
